KIF3B
Homo sapiens, Harmonizome dataset LINCS L1000 CMAP CRISPR Knockout Consensus Signatures

kinesin family member 3B. The protein encoded by this gene acts as a heterodimer with kinesin family member 3A to aid in chromosome movement during mitosis and meiosis. The encoded protein is a plus end-directed microtubule motor and can interact with the SMC3 subunit of the cohesin complex. In addition, the encoded protein may be involved in the intracellular movement of membranous organelles. This protein and kinesin family member 3A form the kinesin II subfamily of the kinesin superfamily. [provided by RefSeq, Jul 2008] (NCBI Entrez Gene Database, 9371)

Link: https://ncbi.nlm.nih.gov/gene/9371
Set type: gene perturbation
Association: gene-gene associations by differential expression of gene A following perturbation of gene B
Measurement: gene expression by L1000 assay

Increased expression (250):
S100A9, KRT23, LY96, GABRP, EVI2A, F2RL1, SCGB2A1, KLK5, SGK1, HTRA1, NT5E, MT1E, S100A12, TUBA4A, OPTN, MCTP1, GAPDH, LYN, DEFB1, KRT81, KLK10, PYCARD, UCHL1, GALNT3, CAST,
HNMT, FCN1, LST1, S100A8, MSRB2, LEPROT, LCN2, PLK2, CD14, VAMP8, TMPRSS4, CD59, MVP, CYP1B1, ATP5MJ, MFAP3L, CTSS, MT1G, E2F2, RPA3, GLIPR1, ANPEP, PPBP, CKS2, SUPV3L1,
EREG, PF4, HSPA2, CCDC92, ABHD4, MANSC1, GSTO1, FZD6, EHHADH, HEXB, MT1H, ANXA1, VTCN1, PERP, SERPINB1, EFEMP1, CTSV, MAP1LC3B, MNDA, LIMK2, GRN, LXN, VNN1, BASP1, FPR1,
NSG1, CYBB, GALNT1, KLK7, COL11A1, KRT14, DSE, MT1HL1, ME2, B3GNT2, KLK6, NCF1C, TSPO, SH3TC1, TPD52, OXTR, PKP2, PDCD4, ANXA3, NEU1, SHTN1, LITAF, ALCAM, BTG1, QDPR,
TNFSF10, MYOF, CA2, DDX21, MEIS2, CRABP1, RAB32, PROM1, ELANE, RGS4, SLC16A1, EIF2S3, CHI3L1, CLTB, HSPH1, MAFB, UROS, GSTP1, LAT2, OAT, BEX3, IFIT3, DNAJC15, CDCA4, STC2,
SLC1A1, DHX32, YPEL5, ARG1, CXCL12, MAPK6, NSA2, C1GALT1, ARL4C, SOX9, SH3YL1, PON2, GJA1, ADD3, PADI2, HIGD1A, JUP, KRCC1, DNASE2, UBE2E3, SST, TRPS1, NUPR1, BIK, ASNSD1,
PLOD2, ABI1, DAD1, INTS13, GLRX, TIMP2, SLC31A2, TCN1, AQP9, MFSD1, CSTA, SHOC2, PON3, SLC25A46, RPP38, GBA1LP, BAMBI, TMC5, ENC1, SLC4A4, ALDH2, TM4SF4, CYCS, MXI1, CXCL8,
RRAGD, COX7A2L, MT1F, SCGB1D2, ADAMDEC1, SH3BGRL, LRIG1, CYB5R1, IFI30, WBP1L, ASRGL1, H2AC6, SERPINB2, GLRX3, KLK11, PDLIM4, PLK1, LEPR, CTNND1, BST1, RSL1D1, STAT3, ERBIN, NRBF2, TLR1,
KCNN4, GDI2, MICB, CNN2, MGAM, MUC16, SGMS1, NAT1, RIPK2, VNN2, TUFT1, MYO6, AMDHD2, POLDIP2, CYBA, SLC2A5, HMGCS2, UFM1, XPNPEP1, ITGB1BP1, CLIC4, MYL6B, IFRD2, JCHAIN, CCL15,
NAB1, POPDC3, DNM1L, SLC25A13, MLLT11, IFI6, KCTD12, SIRPA, MBL2, DDX42, FST, YIPF5, SLC12A2, PLAUR, TIMM22, CHST15, RESF1, MCUB, KRAS, CRP, PPP1R15A, SIGLEC15, RUNX1, COL8A1, NDUFB5

Decreased expression (248):
IGFBP5, HOPX, A2M, MAGEA3, MGP, GNAS, RPS4Y1, OLFM1, DLD, ADGRF5, DHRS2, MAGEA12, TCIM, PAN2, ALDH1A2, KRT19, SPRED2, TMEM158, COLEC12, CES1, MAOA, G6PD, NR2F1, TIMP3, AGR2,
NELL2, S100A2, KANK2, DYNLL1, CCNA2, ARHGAP29, PBX1, ANOS1, CPA3, TSPAN7, MXRA5, DDAH1, NSDHL, DNAJC12, KIF20A, SFTPB, NDNF, COL6A1, AOC3, AQP1, AEBP1, SPARCL1, PDGFC, COL6A3, ASS1,
NRN1, CDKN2C, HMGB3, LAMB1, RET, FASN, ZNF185, FGFR1, FSTL1, PCP4, EGFL6, ITM2A, TNS1, EPS8, KCNJ16, PLA2G2A, SPARC, ISLR, APOD, LIMCH1, RFTN1, RAMP1, SFTPA2, PARM1, TBX3,
LMO3, NID1, PCSK1, ADGRG2, PRKDC, BCAP31, MSMB, SOBP, TUBB6, COL15A1, TPSAB1, SLC6A8, HIRA, SCNN1A, PODXL, BEX1, APLP2, DENND2D, LAMP3, DHRS11, C1orf115, TMEM176B, SLC27A3, SLC2A4RG, KDM5D,
EDNRA, SEMA4C, IRAK1, CACNA2D2, MELK, PPARG, CHKB, DCHS1, RRBP1, NEAT1, KRT17, MAOB, JAM3, NCAM1, FBP1, PTN, CACNA1D, HOXC10, RAD23B, ARHGEF40, LEF1, FBLN5, SFTPD, GALNT11, TBL1X,
CMAHP, POLG2, OTUD3, PCOLCE, RBM6, FAM13A, RASA4, DLK1, PLIN2, MYH11, STC1, ZFPM2, MIS18BP1, SFTPC, ADARB1, CCDC88A, SERPINA5, TSPAN12, LCP1, ACKR1, CNN3, COL9A3, LDB2, HMGB1, MEOX2,
HAUS7, CRH, SSBP2, MAN1C1, CRYBG1, CADPS2, FMR1, ERBB2, VCL, COL6A2, CASP10, PLPP1, ACADVL, AXL, CCN2, CEACAM5, GABRE, MMP3, RARRES2, BTBD3, FUBP1, CXCL14, GALNT12, NPTX1, LMNB1,
LAMA5, DCLK1, IL2RG, PNISR, DUSP2, ADCY1, NEFH, TCF4, ABCA3, TUBB2B, ENPP1, SEPTIN9, SLC24A3, NPTX2, DKC1, WFDC1, PCSK5, NOTCH2, CYP26B1, MFHAS1, ANKRD10, TGM2, CD200, AMIGO2, TTC39A,
GDI1, VAMP1, SIDT2, FBLN1, CDC7, AKAP12, POLR2D, CD83, ADH1B, PLXNA3, DUSP5, RERE, NKX2-1, C1S, EGR2, MOXD1, COL14A1, SCUBE2, NETO2, MATN2, PRSS21, FANCL, LOC283683, EMP2, CCR7,
MAGED1, TCAF1, OS9, ISOC1, CHERP, ADGRE5, UBR4, SRGAP3, F8, WIF1, RPH3AL, TKTL1, APOLD1, AKT1, SPG7, NELFCD, RAB31, KCNN2, HMG20B, CPB1, LPCAT1, SYT1, FAM50A
